BRD-K25737009_-666_SKMEL1_6.0_h_40.0_um
Homo sapiens, Harmonizome dataset LINCS L1000 CMAP Signatures of Differentially Expressed Genes for Small Molecules

Set type: small molecule perturbation
Association: gene-small molecule associations by differential expression of gene following small molecule perturbation
Measurement: gene expression by L1000 assay

Increased expression (66):
VWF MNAT1 DUSP1 RPS11 EFEMP1 AOPEP HSPA6 MYC ARG2 AEBP1 EGR1 MGP HAPLN1 DMD CES1 CCN2 LUM XIST EIF5A ANXA1 ATF3 TAGLN2 IL17RB TPD52L1 RPL38
ZFAND1 HLA-DQA1 DHDDS HLA-DQB1 IGFBP5 IGLL3P SHC1 IL6 DAP CCL5 COL16A1 KRT19 BAG3 CSRP1 ISLR CPE ADAMTS1 POSTN HSPA1A RGS2 1060P11.3 ACTN1 NR4A1 UCP2 CYP1B1
NEAT1 JUNB ASS1 KRT7 VAT1 TSPYL5 SRGN SDC4 LYZ PON3 CCN1 GABRP RHOBTB3 FOS DLC1 FOSB

Decreased expression (69):
AKAP7, AREG, ATP2A2, AUTS2, B3GNT1, BTN3A2, CAMK2N1, CAST, CEACAM5, CEMIP2, CHERP, CLU, CXCL13, CXCL14, DDX3Y, DUSP6, ECI2, EIF1AY, F2R, F2RL1, GAPDH, GJA1, GPC4, IMPA2, KDM5D,
KRT10, LOX, LRIG1, LXN, MARCKS, MEGF9, MLEC, MREG, MTCL1, NSG1, NUSAP1, PDGFD, PDXK, PEG10, PI3, PLCL2, PLK1, PNMA1, PSMB8, PXDN, RAPGEF2, RPS4Y1, RRP1B, RXYLT1, S100A7,
S100A8, S100A9, SCARB2, SCGB2A2, SGCE, SLC1A1, SLC30A1, SLC39A14, TLCD3A, TMEM158, TMEM45A, TNS3, TOP2A, TOX3, TRIB1, TYMS, UBE3C, VCAN, WASHC4
